TAL1
Homo sapiens, Harmonizome dataset CM4AI KOLF21J CRISPRi Gene Perturbation Atlas

T-cell acute lymphocytic leukemia 1.  (NCBI Entrez Gene Database, 6886)

Set type: gene perturbation
Association: gene-gene perturbation associations by differential expression of gene A following perturbation of gene B
Measurement: gene expression by RNA-seq

Increased expression (254):
ASB9, C9orf152, FOXN4, F2, NPIPA8, MUC21, HLA-DRB5, PRDM16, ETV2, USP50, ZNF556, SFTPB, GRIA2, GABRA6, PBOV1, TFF2, HCRTR2, MUSTN1, SLC39A4, SLC2A5, CHRNB3, FMO1, FAM181B, RAB7B, TTLL8,
BANF2, DEFB108B, VSIR, PADI1, SDSL, ANGPTL8, ANPEP, SELE, NLRP5, SRGN, CXCL13, DDC, FGF6, GIPC3, HBG1, GALP, ASCL1, CIB3, TMEM100, APOBEC4, RAB11B, TFPI, PCDHB13, LRRC72, NKX3-1,
GDF5, TBX20, TMPRSS11F, PTGDR2, TMEM178A, AMBP, SH3TC2, PDE1B, LRTM3, SCRT2, CLIP4, MAG, TACR2, SAA2, HRH4, SLFN11, CST11, MAGIX, UGT1A8, GLUD2, ZNF467, TM4SF1, TBX15, ARMCX5-GPRASP2, IMPG2,
TMEM176A, SPINK4, GATA2, ZACN, RASL10A, FGF21, SMCP, MS4A4A, SLC26A9, RXFP2, OSTN, OSR2, SYTL5, BTNL8, HUS1B, PSKH2, ENTPD3, H3C3, CIMIP4, KCNN4, KIAA0753, LOC102723971, TEKT2, H2AC1, TAF7L,
CPA2, ARR3, CLRN2, KRT222, H2BC3, H1-8, HAVCR1, SERINC4, SLC6A13, CPA3, THBD, SPATA31H1, LGALS12, FAIM2, KCNA7, ADAM12, GBX2, EVI2A, GJC2, RIIAD1, GALNTL5, CFB, CIROZ, TRIM7, KLK11,
CIMIP2A, ZC3H12D, ANKRD55, ACSBG2, DMRT2, NT5C1B, CTSE, CSF1R, SIDT1, CALHM5, ABCA10, TBC1D26, LORICRIN, NTSR2, CCN5, FNDC9, CCDC154, PRSS57, VAX2, NPIPB15, FBXO39, TIGIT, SCGB1A1, HSPB9, MAEL,
GUCY1A1, CARNS1, MAMDC4, CST7, PIK3R6, ZBED6, ZNF541, RGSL1, EDN3, ERICH4, CCDC198, KCNK4, CCL25, EPOP, ZP1, SLC25A1, NOS2, RNF14, FMO3, ST8SIA6, SNAPC5, TXNDC9, SSRP1, SNX12, LYSMD3,
STK25, CSRP2, CUL7, REST, ZFP36L2, EOGT, RPAP1, H2AC21, H3C2, MARCHF7, FTO, GOPC, GLYATL1, STK36, AMIGO1, RHOV, ZBTB12, TXNDC16, PARD3, CAMSAP2, MYH10, NCEH1, CACUL1, TP53BP2, PPP1R42,
SPMIP3, RNF39, SLC30A6, CELF1, TAF9B, NLRX1, BLTP1, MMP19, CDKN3, CREG1, ZSWIM8, H2BC21, UBASH3B, PUSL1, TRIM13, MMUT, BAP1, KLHL21, BARD1, NFIL3, MARCKSL1, LUC7L, BRD4, ANGPTL1, MPHOSPH10,
TRIM24, CEP83, RRAS, DNAJA2, C19orf84, RASGRP2, NKX1-2, GHR, SLC39A7, TMSB15B, AKR1D1, PROKR1, RGS22, TRPC6, MAP6, RPL31, NAGS, DNAH1, DLG2, TGFB3, NTSR1, BTBD3, ABTB3, TRPC1, NOSTRIN,
SORCS3, ZCWPW2, NHLRC2, RAB9B

Decreased expression (116):
KCNMB1, THEM6, TICAM1, ARHGDIB, BOLL, FPR1, ZC3H11C, BTK, ARHGAP20, C1QL3, LCNL1, MUC1, NRGN, RSPO2, NNT, MOGAT3, CHGB, ZNF268, LIN37, FAM161B, ZNF568, CCL5, TBL2, EFCAB9, GPR12,
NUTM1, PPP1R14C, MR1, FAM131C, IL9R, BARX1, CRYBA1, NBPF14, LOXHD1, MINAR2, VXN, PCP4L1, PRM1, PLEKHD1, PCDHGA1, KLK8, FOXO6, GSTM4, STARD8, TCEAL1, KCNC4, BEX4, SNX13, MAPKBP1, KCTD3,
ACOX1, PCDHGA6, KDM6B, OR2AG2, DVL1, CST3, ARHGDIG, PCDHGA10, NBPF3, GIGYF2, NASP, POGLUT3, DAZL, BCL7B, PACS2, PTPN13, ANTKMT, VAMP7, GNMT, FBP2, PSMG3, DHX33, TSPAN18, PVALEF, CSF1,
DNAI2, CDCA7L, CLCN4, ENKUR, LRATD2, PPP1R36, COL12A1, PTPRF, C9orf153, HHIP, KIDINS220, RDH16, SLC30A10, XXYLT1, DENND1B, USP48, AFG1L, MEGF11, ZNF385A, FRAT1, NEK8, ENPP4, ANOS1, PPM1K, ZNF707,
ITGB1, LGMN, RALBP1, COMTD1, PPP2R3B, ZNF148, BCL11A, ARHGEF12, PCDHGA8, EIF2B5, EMID1, NR2F6, CPT1B, TMEM200A, ZNF891, ELL
